Glufosinate
Homo sapiens, Enrichr library Proteomics Drug Atlas 2023

Set type: proteins whose abundance changes after treatment with a compound
Resource: https://www.nature.com/articles/s41587-022-01539-0

Up-regulated or higher (149):
- SEPTIN5 (septin 5)
- ACAD8 (acyl-CoA dehydrogenase family member 8)
- ACTG1 (actin gamma 1)
- PSMD4 (proteasome 26S subunit ubiquitin receptor, non-ATPase 4)
- SLC25A36 (solute carrier family 25 member 36)
- MRC2 (mannose receptor C-type 2)
- SNAP91 (synaptosome associated protein 91)
- PDP2 (pyruvate dehydrogenase phosphatase catalytic subunit 2)
- WDR1 (WD repeat domain 1)
- VWA3B (von Willebrand factor A domain containing 3B)
- CDR2L (cerebellar degeneration related protein 2 like)
- FAAH (fatty acid amide hydrolase)
- SHCBP1 (SHC binding and spindle associated 1)
- RAD23B (RAD23 nucleotide excision repair protein B)
- TWF1 (twinfilin actin binding protein 1)
- COMMD6 (COMM domain containing 6)
- ZMYND11 (zinc finger MYND-type containing 11)
- RPUSD1 (RNA pseudouridine synthase domain containing 1)
- UBE2E2 (ubiquitin conjugating enzyme E2 E2)
- STK17B (serine/threonine kinase 17b)
- DDT (D-dopachrome tautomerase)
- AP5Z1 (adaptor related protein complex 5 subunit zeta 1)
- MRRF (mitochondrial ribosome recycling factor)
- ANAPC2 (anaphase promoting complex subunit 2)
- AP2A1 (adaptor related protein complex 2 subunit alpha 1)
- KIAA0930 (KIAA0930)
- COX6B1 (cytochrome c oxidase subunit 6B1)
- CCND3 (cyclin D3)
- INO80D (INO80 complex subunit D)
- HECW1 (HECT, C2 and WW domain containing E3 ubiquitin protein ligase 1)
- SRRD (SRR1 domain containing)
- DPY19L2 (dpy-19 like 2)
- NPM1 (nucleophosmin 1)
- SPTLC1 (serine palmitoyltransferase long chain base subunit 1)
- PARP9 (poly(ADP-ribose) polymerase family member 9)
- TSLIG3C (tRNA splicing ligase complex subunit 3C)
- UFL1 (UFM1 specific ligase 1)
- NFIL3 (nuclear factor, interleukin 3 regulated)
- PPP2CA (protein phosphatase 2 catalytic subunit alpha)
- CEP95 (centrosomal protein 95)
- TBC1D7 (TBC1 domain family member 7)
- BCORL1 (BCL6 corepressor like 1)
- GPS2 (G protein pathway suppressor 2)
- TEN1 (TEN1 subunit of CST complex)
- ENTPD5 (ectonucleoside triphosphate diphosphohydrolase 5)
- PPP1R3D (protein phosphatase 1 regulatory subunit 3D)
- ISCA2 (iron-sulfur cluster assembly 2)
- AK6 (adenylate kinase 6)
- SLC26A2 (solute carrier family 26 member 2)
- ADAT1 (adenosine deaminase tRNA specific 1)
- SLC35B3 (solute carrier family 35 member B3)
- TGFB1 (transforming growth factor beta 1)
- CDC37L1 (cell division cycle 37 like 1, HSP90 cochaperone)
- CCDC117 (coiled-coil domain containing 117)
- BCL2L12 (BCL2 like 12)
- SNRPA1 (small nuclear ribonucleoprotein polypeptide A')
- PNKD (PNKD metallo-beta-lactamase domain containing)
- NPEPL1 (aminopeptidase like 1)
- APBA3 (amyloid beta precursor protein binding family A member 3)
- IAH1 (isoamyl acetate hydrolyzing esterase 1 (putative))
- NECTIN1 (nectin cell adhesion molecule 1)
- SELENOK (selenoprotein K)
- TMEM179B (transmembrane protein 179B)
- NFKBIE (NFKB inhibitor epsilon)
- CTNND2 (catenin delta 2)
- RETREG2 (reticulophagy regulator family member 2)
- SHKBP1 (SH3KBP1 binding protein 1)
- NFYA (nuclear transcription factor Y subunit alpha)
- FTL (ferritin light chain)
- PAICS (phosphoribosylaminoimidazole carboxylase and phosphoribosylaminoimidazolesuccinocarboxamide synthase)
- NOP58 (NOP58 ribonucleoprotein)
- ZBTB48 (zinc finger and BTB domain containing 48)
- NFIB (nuclear factor I B)
- GSKIP (GSK3B interacting protein)
- HAUS1 (HAUS augmin like complex subunit 1)
- SIVA1 (SIVA1 apoptosis inducing factor)
- POLRMT (RNA polymerase mitochondrial)
- FEM1C (fem-1 homolog C)
- TRIM9 (tripartite motif containing 9)
- ULBP1 (UL16 binding protein 1)
- GLUL (glutamate-ammonia ligase)
- ZNF195 (zinc finger protein 195)
- ZFYVE21 (zinc finger FYVE-type containing 21)
- MRM2 (mitochondrial rRNA methyltransferase 2)
- FAM13A (family with sequence similarity 13 member A)
- PHLPP1 (PH domain and leucine rich repeat protein phosphatase 1)
- NFKB1 (nuclear factor kappa B subunit 1)
- WSB2 (WD repeat and SOCS box containing 2)
- FAM86B2 (family with sequence similarity 86 member B2)
- TCHP (trichoplein keratin filament binding)
- KCTD17 (potassium channel tetramerization domain containing 17)
- NAV3 (neuron navigator 3)
- HDHD2 (haloacid dehalogenase like hydrolase domain containing 2)
- RGN (regucalcin)
- ZIC5 (Zic family zinc finger 5)
- ADARB1 (adenosine deaminase RNA specific B1)
- ZFHX3 (zinc finger homeobox 3)
- HEMK2 (HemK methyltransferase 2, ETF1 glutamine and histone H4 lysine)
- HSPA8 (heat shock protein family A (Hsp70) member 8)
- CTTN (cortactin)
- ZBTB43 (zinc finger and BTB domain containing 43)
- NAA80 (N-alpha-acetyltransferase 80, NatH catalytic subunit)
- YIF1B (Yip1 interacting factor homolog B, membrane trafficking protein)
- PHLDB3 (pleckstrin homology like domain family B member 3)
- KMT2B (lysine methyltransferase 2B)
- MYORG (myogenesis regulating glycosidase)
- NPHP4 (nephrocystin 4)
- ZSCAN31 (zinc finger and SCAN domain containing 31)
- COBL (cordon-bleu WH2 repeat protein)
- OTULINL (OTU deubiquitinase with linear linkage specificity like)
- KCTD2 (potassium channel tetramerization domain containing 2)
- ZNF721 (zinc finger protein 721)
- CACNA2D2 (calcium voltage-gated channel auxiliary subunit alpha2delta 2)
- ASB6 (ankyrin repeat and SOCS box containing 6)
- ZBTB44 (zinc finger and BTB domain containing 44)
- ETV6 (ETS variant transcription factor 6)
- SEL1L3 (SEL1L family member 3)
- PWWP2A (PWWP domain containing 2A)
- RARG (retinoic acid receptor gamma)
- NCBP2AS2 (NCBP2 antisense 2 (head to head))
- SGCE (sarcoglycan epsilon)
- SH2D5 (SH2 domain containing 5)
- MYH7B (myosin heavy chain 7B)
- BDP1 (BDP1 general transcription factor IIIB subunit)
- TOB2 (transducer of ERBB2, 2)
- HOXB7 (homeobox B7)
- PDE8A (phosphodiesterase 8A)
- PDE4A (phosphodiesterase 4A)
- KCTD13 (potassium channel tetramerization domain containing 13)
- FBXO46 (F-box protein 46)
- CAPNS1 (calpain small subunit 1)
- ZKSCAN2 (zinc finger with KRAB and SCAN domains 2)
- RAP1B (RAP1B, member of RAS oncogene family)
- LSM12 (LSM12 homolog)
- MAGEE1 (MAGE family member E1)
- INO80B (INO80 complex subunit B)
- B4GALT2 (beta-1,4-galactosyltransferase 2)
- LRRC45 (leucine rich repeat containing 45)
- TMEM184B (transmembrane protein 184B)
- ITGB2 (integrin subunit beta 2)
- GUSB (glucuronidase beta)
- ODF2L (outer dense fiber of sperm tails 2 like)
- TIPIN (TIMELESS interacting protein)
- AUNIP (aurora kinase A and ninein interacting protein)
- SMTN (smoothelin)
- TRAIP (TRAF interacting protein)
- ALYREF (Aly/REF export factor)
- MICB (MHC class I polypeptide-related sequence B)
- RWDD1 (RWD domain containing 1)

Down-regulated or lower (146):
- ABRAXAS1 (abraxas 1, BRCA1 A complex subunit)
- ACSS2 (acyl-CoA synthetase short chain family member 2)
- AKR7A2 (aldo-keto reductase family 7 member A2)
- ANAPC11 (anaphase promoting complex subunit 11)
- API5 (apoptosis inhibitor 5)
- ARHGEF26 (Rho guanine nucleotide exchange factor 26)
- ATG4C (autophagy related 4C cysteine peptidase)
- ATP13A2 (ATPase cation transporting 13A2)
- B3GALNT1 (beta-1,3-N-acetylgalactosaminyltransferase 1 (Globoside blood group))
- BHLHA15 (basic helix-loop-helix family member a15)
- BICRAL (BICRA like chromatin remodeling complex associated protein)
- BPTF (bromodomain PHD finger transcription factor)
- BRD7 (bromodomain containing 7)
- CA8 (carbonic anhydrase 8 (inactive))
- CALU (calumenin)
- CAMKK1 (calcium/calmodulin dependent protein kinase kinase 1)
- CAMTA2 (calmodulin binding transcription activator 2)
- CCDC88A (coiled-coil and HOOK domain protein 88A)
- CCHCR1 (coiled-coil alpha-helical rod protein 1)
- CCN3 (cellular communication network factor 3)
- CDK11A (cyclin dependent kinase 11A)
- CNTNAP3 (contactin associated protein family member 3)
- CTDNEP1 (CTD nuclear envelope phosphatase 1)
- DDHD1 (DDHD domain containing 1)
- DDX46 (DEAD-box helicase 46)
- DHRS2 (dehydrogenase/reductase 2)
- DIRAS1 (DIRAS family GTPase 1)
- DNAH5 (dynein axonemal heavy chain 5)
- DOLPP1 (dolichyldiphosphatase 1)
- EFNB2 (ephrin B2)
- EIF4A3 (eukaryotic translation initiation factor 4A3)
- EIF4H (eukaryotic translation initiation factor 4H)
- ENY2 (ENY2 transcription and export complex 2 subunit)
- ERBB4 (erb-b2 receptor tyrosine kinase 4)
- F2R (coagulation factor II thrombin receptor)
- FAM117A (family with sequence similarity 117 member A)
- FAM3A (FAM3 metabolism regulating signaling molecule A)
- FBRS (fibrosin)
- FGFBP1 (fibroblast growth factor binding protein 1)
- FHL1 (four and a half LIM domains 1)
- FKBP14 (FKBP prolyl isomerase 14)
- FLNB (filamin B)
- FLYWCH1 (FLYWCH-type zinc finger 1)
- FRMD6 (FERM domain containing 6)
- GRAMD4 (GRAM domain containing 4)
- GSDME (gasdermin E)
- HELQ (helicase, POLQ like)
- HNRNPA1 (heterogeneous nuclear ribonucleoprotein A1)
- HS6ST1 (heparan sulfate 6-O-sulfotransferase 1)
- HSH2D (hematopoietic SH2 domain containing)
- HSPA1L (heat shock protein family A (Hsp70) member 1 like)
- IFIT1 (interferon induced protein with tetratricopeptide repeats 1)
- IFITM3 (interferon induced transmembrane protein 3)
- IFT38 (intraflagellar transport 38)
- IL18 (interleukin 18)
- JARID2 (jumonji and AT-rich interaction domain containing 2)
- KDM8 (lysine demethylase 8 (putative))
- KIAA1191 (KIAA1191)
- KLHL15 (kelch like family member 15)
- KSR1 (kinase suppressor of ras 1)
- LINS1 (lines homolog 1)
- LPIN1 (lipin 1)
- LTA4H (leukotriene A4 hydrolase)
- LTBP3 (latent transforming growth factor beta binding protein 3)
- LTN1 (listerin E3 ubiquitin protein ligase 1)
- MAPK7 (mitogen-activated protein kinase 7)
- MED10 (mediator complex subunit 10)
- MED29 (mediator complex subunit 29)
- MED31 (mediator complex subunit 31)
- METAP1 (methionyl aminopeptidase 1)
- MKS1 (MKS transition zone complex subunit 1)
- MRPL50 (mitochondrial ribosomal protein L50)
- MRPS21 (mitochondrial ribosomal protein S21)
- MSRB2 (methionine sulfoxide reductase B2)
- MT2A (metallothionein 2A)
- MTRF1 (mitochondrial translation release factor 1)
- MYCBP (MYC binding protein)
- NFE2L3 (NFE2 like bZIP transcription factor 3)
- NUDT18 (nudix hydrolase 18)
- PALM3 (paralemmin 3)
- PCIF1 (phosphorylated CTD interacting factor 1)
- PDLIM3 (PDZ and LIM domain 3)
- PFN2 (profilin 2)
- PHF1 (PHD finger protein 1)
- PIP4P2 (phosphatidylinositol-4,5-bisphosphate 4-phosphatase 2)
- PITHD1 (PITH domain containing 1)
- PJA2 (praja ring finger ubiquitin ligase 2)
- PLEKHG1 (pleckstrin homology and RhoGEF domain containing G1)
- PMF1 (polyamine modulated factor 1)
- POGZ (pogo transposable element derived with ZNF domain)
- PPP1R14B (protein phosphatase 1 regulatory inhibitor subunit 14B)
- PRG4 (proteoglycan 4)
- PXMP2 (peroxisomal membrane protein 2)
- RACK1 (receptor for activated C kinase 1)
- RASGRP2 (RAS guanyl releasing protein 2)
- RBL2 (RB transcriptional corepressor like 2)
- RBMXL1 (RBMX like 1)
- RCE1 (Ras converting CAAX endopeptidase 1)
- RPL13A (ribosomal protein L13a)
- RPL37 (ribosomal protein L37)
- RPL6 (ribosomal protein L6)
- RPS6 (ribosomal protein S6)
- S100A11 (S100 calcium binding protein A11)
- SEMA4D (semaphorin 4D)
- SGSH (N-sulfoglucosamine sulfohydrolase)
- SGTA (small glutamine rich tetratricopeptide repeat co-chaperone alpha)
- SHROOM1 (shroom family member 1)
- SIK2 (salt inducible kinase 2)
- SLAIN2 (SLAIN family member 2)
- SLC25A44 (solute carrier family 25 member 44)
- SLC2A4RG (SLC2A4 regulator)
- SLC35E1 (solute carrier family 35 member E1)
- SLC3A2 (solute carrier family 3 member 2)
- SMN1 (survival of motor neuron 1, telomeric)
- SNTA1 (syntrophin alpha 1)
- SRPRA (SRP receptor subunit alpha)
- STARD3NL (STARD3 N-terminal like)
- STMN1 (stathmin 1)
- SUMO2 (small ubiquitin like modifier 2)
- SVBP (small vasohibin binding protein)
- SZT2 (SZT2 subunit of KICSTOR complex)
- TBC1D4 (TBC1 domain family member 4)
- TFAP2A (transcription factor AP-2 alpha)
- TIMM17B (translocase of inner mitochondrial membrane 17B)
- TIMM8A (translocase of inner mitochondrial membrane 8A)
- TMEM222 (transmembrane protein 222)
- TNS2 (tensin 2)
- TRIM2 (tripartite motif containing 2)
- TRMO (tRNA methyltransferase O)
- TTC7B (tetratricopeptide repeat domain 7B)
- TYW2 (tRNA wybutosine-synthesizing protein 2)
- U2AF1 (U2 small nuclear RNA auxiliary factor 1)
- UBE2B (ubiquitin conjugating enzyme E2 B)
- UBE3B (ubiquitin protein ligase E3B)
- UBXN8 (UBX domain protein 8)
- UGDH (UDP-glucose 6-dehydrogenase)
- UNKL (unk like zinc finger)
- VASN (vasorin)
- WDR5B (WD repeat domain 5B)
- WIZ (WIZ zinc finger)
- ZBED6 (zinc finger BED-type containing 6)
- ZCCHC24 (zinc finger CCHC-type containing 24)
- ZKSCAN4 (zinc finger with KRAB and SCAN domains 4)
- ZMIZ2 (zinc finger MIZ-type containing 2)
- ZSCAN20 (zinc finger and SCAN domain containing 20)
- ZSCAN26 (zinc finger and SCAN domain containing 26)
